PLK2
Homo sapiens, Harmonizome dataset CM4AI KOLF21J CRISPRi Gene Perturbation Atlas

polo-like kinase 2. The protein encoded by this gene is a member of the polo family of serine/threonine protein kinases that have a role in normal cell division. This gene is most abundantly expressed in testis, spleen and fetal tissues, and its expression is inducible by serum, suggesting that it may also play an important role in cells undergoing rapid cell division. Alternatively spliced transcript variants encoding different isoforms have been found for this gene. [provided by RefSeq, Nov 2011] (NCBI Entrez Gene Database, 10769)

Set type: gene perturbation
Association: gene-gene perturbation associations by differential expression of gene A following perturbation of gene B
Measurement: gene expression by RNA-seq

Increased expression (231):
CARD18, IL12A, UNC13C, CPA2, CCR9, UTS2, STARD6, KRTAP5-11, MIOX, RTN4RL1, PLGLB1, IFIT2, LURAP1L, NANOS2, C9orf57, ARHGDIB, ACKR3, LYG2, THTPA, RGR, ZNF436, XCL1, KISS1, ACOT12, SLC17A6,
PNMA8B, MS4A5, C3orf22, MYOM2, DPPA3, CX3CR1, B3GNT8, TXNDC8, RSPO3, BMP5, SGPP2, RSPH6A, MNT, GOLGA7B, PRR29, CD19, ZNF492, TNFSF10, OR2AJ1, MTHFD1L, TCAF2, BRS3, UBE2U, ITGA8, FAM90A1,
GLYAT, CAPNS2, MFAP5, TDRD9, TNNI1, SIGLEC7, MS4A15, SLC30A4, CHRND, PDE6C, PNLIPRP3, MYH8, ELOVL3, ABCC12, ACSL5, MYPN, DOK2, ZNF705G, RAG1, ZAR1, SPMAP2L, SPEGNB, GREP1, H2BW2, CFAP97D1,
DUSP29, RAB6D, STING1, DYNLRB2, ZNF728, RAET1G, SYCP2, PDILT, CFHR3, CCDC116, EDA, ENPP6, LILRA4, CD300LG, MEOX1, LRRN4CL, DYNAP, IL16, ZAR1L, PRR18, TBX5, TLR6, NR1I3, LOC124901872, NMUR2,
ITGAX, CXCR2, DPRX, TNR, CSTA, RGSL1, OSR1, HAMP, GLYATL3, MORC1, TBPL2, PLA2G4E, CMTM5, CALML6, CALML5, DBX2, ACKR1, CARD9, AKNAD1, MAB21L2, CFI, GSDMA, TRIML1, CLEC18A, SERPINB8,
RIPK3, INSL6, ORM2, MYLK2, CD28, IBSP, OR4D2, ITGB7, CHRNA1, CWH43, KLK3, CCL15, DDX4, CMPK2, TMEM52B, CLEC2B, IRX4, NEUROD2, HOXD11, PGPEP1L, CIB3, PSMA8, GREM1, NLRP6, IFNE,
MEIG1, TGM6, MMP13, KIAA1755, PSRC1, SLC10A6, HES2, BOLA2, CSPG4, ZEB2, ATL2, ADAR, MYO1A, SEMA4F, SCGB3A2, MEGF10-DT, FJX1, CCNF, KLK13, DNM3, REP15, RETREG2, KDSR, ADPRHL1, KLF8,
SMPDL3A, MGME1, SPDYE2, NEDD9, SLMAP, TMEM177, C15orf61, TMPRSS11D, ZBTB42, FGF23, AQP4, SLC22A25, AREL1, PKD1L1, AHR, ABCC4, ATP5MF, PSD3, PSME3IP1, DDX28, YIF1A, DTYMK, SOAT1, CHN2, BTG1,
TTC27, NFIL3, NPIPB6, ZNF609, SPTAN1, CCDC136, IMP4, TLL2, SMC5, ZNFX1, INTS13, ZNF574, PPT2, SNX13, GNG3, SMIM30, PRDM14, TINAGL1, SYT2, MACROD1, RTL8C, RPRD1A, POPDC1, MYBL2, SYCE2,
NANP, IL17RC, PRKAR1A, TLCD1, PCSK7, TRAK1

Decreased expression (123):
ZNF225, NUTM2E, RSPH14, BST1, TEX29, DRD3, C22orf42, HES3, AZGP1, C19orf38, C11orf87, HCRT, GUCY2D, SLC51B, MYL3, ADH6, CLIC2, FADS6, FAM161B, SOX30, GPRC5A, TTC36, AKR7L, SPMIP10, FLACC1,
LOC122539214, DOP1B, CTXN2, ABCC11, NHLRC1, CFAP61, CNTFR, KLK5, TEX101, CCDC183, ISM2, LYL1, MRFAP1, NEURL1B, SLC3A2, SPDYE1, RCSD1, SNRK, ANKS1B, MRPL32, SLC7A1, AXIN1, ZSCAN18, NUDT21, MOB1A,
GAB1, MRPS14, SLC9A7, TMBIM4, SPX, TREH, FCRL5, SFRP5, RERGL, TEKTIP1, EIF2AK1, CTC1, ANKDD1B, ZNF865, NKAIN1, ECE2, INSL3, DIO1, FUZ, RNPS1, ACOT7, UFSP1, BMP8B, TGFB3, ATG4A,
COL13A1, PIEZO1, SLC9B1, PLAGL1, DKKL1, PSMD8, SERAC1, ADAM12, KCNAB1, CD177, NDUFAF2, DDB1, POFUT2, CDC34, MAN2C1, TUBG1, ACBD4, ANKRD36B, SCD5, AHSP, IL20RA, FAM168A, CCZ1, VEZT, CHL1,
ALG9, PLPBP, RPS27, PLTP, CLSPN, MCM6, TAF4, SKA2, THAP11, SEC11C, RHEBL1, CRYBG3, CEBPG, STC1, CRYZ, PDE10A, PHC3, ZZZ3, CPT1C, COQ5, RNFT2, FOXK1, ACTR3B
